Organism: Homo sapiens
Source: Enrichr library LINCS L1000 Chem Pert
Set type: genes differentially expressed after treatment with a drug or compound
Resource: https://clue.io/

Up-regulated or higher (65):
- ACAA2 (acetyl-CoA acyltransferase 2)
- AKAP17A (A-kinase anchoring protein 17A)
- ALMS1 (ALMS1 centrosome and basal body associated protein)
- ASRGL1 (asparaginase and isoaspartyl peptidase 1)
- ATOSB (atos homolog B)
- ATP5PO (ATP synthase peripheral stalk subunit OSCP)
- C11orf71 (chromosome 11 open reading frame 71)
- C2CD2L (C2CD2 like)
- CADM4 (cell adhesion molecule 4)
- CARMIL1 (capping protein regulator and myosin 1 linker 1)
- CCDC59 (coiled-coil domain containing 59)
- CCL4 (C-C motif chemokine ligand 4)
- CEND1 (cell cycle exit and neuronal differentiation 1)
- CLCNKB (chloride voltage-gated channel Kb)
- COCH (cochlin)
- COPZ1 (coat protein complex I subunit zeta 1)
- CPSF7 (cleavage and polyadenylation specific factor 7)
- DPT (dermatopontin)
- DTX2 (deltex E3 ubiquitin ligase 2)
- ELP4 (elongator acetyltransferase complex subunit 4)
- EPS8L2 (EPS8 signaling adaptor L2)
- ETV5 (ETS variant transcription factor 5)
- FEN1 (flap structure-specific endonuclease 1)
- FOXJ3 (forkhead box J3)
- FRMPD1 (FERM and PDZ domain containing 1)
- GJB3 (gap junction protein beta 3)
- HBB (hemoglobin subunit beta)
- HNRNPA3 (heterogeneous nuclear ribonucleoprotein A3)
- HUNK (hormonally up-regulated Neu-associated kinase)
- IER3IP1 (immediate early response 3 interacting protein 1)
- IFNW1 (interferon omega 1)
- IGHM (immunoglobulin heavy constant mu)
- IL22RA1 (interleukin 22 receptor subunit alpha 1)
- ITGA8 (integrin subunit alpha 8)
- JUN (Jun proto-oncogene, AP-1 transcription factor subunit)
- KAZN (kazrin, periplakin interacting protein)
- KCNJ16 (potassium inwardly rectifying channel subfamily J member 16)
- KIF18B (kinesin family member 18B)
- MSX1 (msh homeobox 1)
- NEU2 (neuraminidase 2)
- NKAPD1 (NKAP domain containing 1)
- NOP14-AS1 (NOP14 antisense RNA 1)
- NOX4 (NADPH oxidase 4)
- NPAS1 (neuronal PAS domain protein 1)
- NPY (neuropeptide Y)
- NR3C1 (nuclear receptor subfamily 3 group C member 1)
- NR3C2 (nuclear receptor subfamily 3 group C member 2)
- NRF1 (nuclear respiratory factor 1)
- NUFIP1 (nuclear FMR1 interacting protein 1)
- PHKB (phosphorylase kinase regulatory subunit beta)
- PPP1R7 (protein phosphatase 1 regulatory subunit 7)
- PRCP (prolylcarboxypeptidase)
- PRDM5 (PR/SET domain 5)
- SEC22B (SEC22 homolog B, vesicle trafficking protein)
- SHTN1 (shootin 1)
- TBC1D1 (TBC1 domain family member 1)
- TCF12 (transcription factor 12)
- TGFB2 (transforming growth factor beta 2)
- TGM2 (transglutaminase 2)
- UTP14A (UTP14A small subunit processome component)
- XK (X-linked Kx blood group antigen, Kell and VPS13A binding protein)
- ZNF512B (zinc finger protein 512B)
- ZNF821 (zinc finger protein 821)
- ZNF83 (zinc finger protein 83)
- ZNF862 (zinc finger protein 862)

Down-regulated or lower (234):
RPL31, AIDA, OGFOD3, ANGPTL2, ARSB, HROB, EDNRB, JADE2, PLSCR2, HBS1L, ADAMTSL4, PRC1, NUP93, SLC29A1, HOXD10, SLC38A6, CYP27B1, RFPL2, ACRV1, FLNB, PSMD2, ATP6AP2, RALA, APOE, COQ8A,
CTDSPL, DCTD, DEPDC5, CTSD, EIF5, CNIH1, SSTR3, FOXD3, FSCN1, EXOC3, ESR1, MELK, GK, ESRRA, ANXA4, ABLIM1, HIF1AN, RHOV, FUBP3, ICAM1, DMAC2L, FLT3LG, BACH1, NREP, CLEC16A,
COQ8B, CLDN11, CRIM1, FLOT1, LIPA, CBR3, DAXX, MAP2K5, ADCY10, ICAM3, SIKE1, PAN2, ATP2C1, DSG2, COL9A2, CROCC, CYP7B1, HLA-E, PTK2B, ATP8B4, ARHGAP25, GFER, GNG11, MNAT1, ARHGAP32,
GABRB2, CALU, NPEPL1, CHI3L1, CENPC, CCN2, ZNF586, GNA12, SRC, CRHR1, PLAAT1, CHTOP, DKK3, CD6, SPR, FBXL12, AUH, BMAL2, TLCD3A, EED, CPSF1, INPP1, SQLE, DAG1, HDGFL3,
CYP4A11, ACAP1, PLXNA1, CLPTM1, CSF3, JPT2, BCAT2, HFE, SRGN, RAB3GAP1, DAPP1, DNAJA3, PHGDH, ABCF1, GNAS, KIF14, DNAL4, RPL18, CST5, BNC2, FFAR3, EGFR, EEF2, EVL, DCLK2,
YJU2, ERC2, TMCO1, GUCA1A, USP14, HAND2, AKAP13, AOC4P, CKB, CACNB1, CALCA, HSPH1, DDX4, APLP2, ABHD2, JMJD6, NNT, ABCA1, EML3, CLPX, SH3BP5, CD84, HEG1, SOD2, EIF2B1,
GYG2, ACADL, ADAMTSL3, CCND3, DDX19A, COG4, PSME2, CD163, PLEKHH3, NOP16, CTF1, CPD, CCDC47, ATXN7L1, BMS1, BSPRY, ANXA5, STAT3, ATG3, AIP, DNALI1, APEH, FPR3, TMEM97, AGRP,
SYPL1, DNM1, ABCD2, CAPRIN1, BTG3, SLC22A1, CCDC93, AUP1, CYLD, CAMK2N1, TOMM70, STAT5B, HR, GJB1, DYNLT1, CTRL, ARG2, PLXDC1, SLC25A14, FCER1G, SORBS3, RPN1, C5, ACO2, KAT6A,
IGFBP1, CCT8, WASHC5, CDKN1C, IGSF9B, FKBP4, DNAI2, ELAC1, DDB2, GNAI3, AQP4, ARMC8, STUB1, ADAMTS2, SMNDC1, FTCD, SLC3A2, CCNL1, BCAT1, CASP3, FNBP1, TSR3, ANKRD10, FCAR, KLHL21,
DCN, CNTLN, CRB1, PLP1, NMT1, FOXA2, CDH1, COPS7A, CASP6

Set: CPC008 HEPG2 6H-BRD-K92158425-10.0
